# BRD-K56928281

Organism: Homo sapiens
Source: Harmonizome dataset LINCS L1000 CMAP Chemical Perturbation Consensus Signatures
Set type: small molecule perturbation
Association: gene-small molecule associations by differential expression of gene following small molecule perturbation
Measurement: gene expression by L1000 assay

Increased expression (47):
- ACAT2 (acetyl-CoA acetyltransferase 2)
- PLA2G7 (phospholipase A2 group VII)
- GAPDH (glyceraldehyde-3-phosphate dehydrogenase)
- TSPO2 (translocator protein 2)
- LYRM1 (LYR motif containing 1)
- RAC2 (Rac family small GTPase 2)
- XYLT1 (xylosyltransferase 1)
- CADM3-AS1 (CADM3 antisense RNA 1)
- RHD (Rh blood group D antigen)
- CD5L (CD5 molecule like)
- TARBP1 (tRNA guanosine 2 -O-methyltransferase TARBP1)
- SIK1 (salt inducible kinase 1)
- SERPINB6 (serpin family B member 6)
- CYP2C9 (cytochrome P450 family 2 subfamily C member 9)
- GRIN2A (glutamate ionotropic receptor NMDA type subunit 2A)
- KCTD5 (potassium channel tetramerization domain containing 5)
- IGFBP1 (insulin like growth factor binding protein 1)
- CYP3A5 (cytochrome P450 family 3 subfamily A member 5)
- TPM2 (tropomyosin 2)
- ACOX1 (acyl-CoA oxidase 1)
- ITGAE (integrin subunit alpha E)
- ST8SIA5 (ST8 alpha-N-acetyl-neuraminide alpha-2,8-sialyltransferase 5)
- SPINK4 (serine peptidase inhibitor Kazal type 4)
- HDAC3 (histone deacetylase 3)
- AMZ2 (archaelysin family metallopeptidase 2)
- TNIP1 (TNFAIP3 interacting protein 1)
- KLRB1 (killer cell lectin like receptor B1)
- UBE3C (ubiquitin protein ligase E3C)
- PXDC1 (PX domain containing 1)
- CCN6 (cellular communication network factor 6)
- HMGXB3 (HMG-box containing 3)
- CR1 (complement C3b/C4b receptor 1 (Knops blood group))
- USP24 (ubiquitin specific peptidase 24)
- RHCE (Rh blood group CcEe antigens)
- COLEC10 (collectin subfamily member 10)
- CD68 (CD68 molecule)
- INPP4A (inositol polyphosphate-4-phosphatase type I A)
- GUCY2C (guanylate cyclase 2C)
- CCL15 (C-C motif chemokine ligand 15)
- POLR2G (RNA polymerase II subunit G)
- FHL1 (four and a half LIM domains 1)
- NCAN (neurocan)
- BAIAP2L2 (BAR/IMD domain containing adaptor protein 2 like 2)
- GPA33 (glycoprotein A33)
- ACSL6 (acyl-CoA synthetase long chain family member 6)
- FOXN3-AS2 (FOXN3 antisense RNA 2)
- NNT (nicotinamide nucleotide transhydrogenase)

Decreased expression (54):
EGR1 TCEA2 CBR3 TNFRSF21 NFKB2 PROS1 CX3CR1 P4HA2 CEBPD MAP2K7 FRZB RAB17 ETS1 OGDHL ABCA12 TMEM45A PLOD1 GP1BB EML1 NR2F6 SPTLC2 SLC66A1 SIX5 FMNL1 OPRD1
RFX5 PTGER3 RGS3 TCF15 KIF14 TARP NOS3 PCDHA10 RHOG EVX1 ELAVL3 FH GIPR MSX1 RAB3A NGF IMPDH1 TONSL HOXB3 EMCN IER2 CNPY4 STARD8 FAIM2 H1-6
C3AR1 CACNA1B PRKCG COL4A5
